Organism: Mus musculus
Source: Enrichr library RNAseq Automatic GEO Signatures Mouse
Set type: genes differentially expressed between conditions of a GEO RNA-seq study

Up-regulated or higher (250):
0610009L18Rik 1110065P20Rik Abca3 Abca7 Adgrg6 Adra2b Agtrap Anapc13 Anks3 Apmap Arl3 Armh1 Ascc1 Atg12 Atg7 Atp13a2 AU040320 Azin2 B3galt6 B4galt4 B4galt7 Babam2 BC022687 Bmp8a Bnip3l
Bnipl Bsdc1 Btbd2 Castor2 Ccl27a Cdk10 Cdkl3 Cdnf Cds1 Cfap418 Cfap69 Chid1 Chpf Chrnb2 Clcf1 Coch Col20a1 Col4a6 Commd6 Cox6b2 Crip2 Ctsz CYHR1 Dcst1 Dcst2
Dcun1d2 Ddr1 Dele1 Dnah10 Dnajb11 Dnase1l1 Elmod1 Emc7 Eme2 Ensa Entpd5 Erlin2 Ern1 Ero1a Ext2 Fbxo36 Fcgr1 Fcsk Fgfr1 Ftl1 Galr2 Ghdc Glb1 Glmp Gm10735
Gm11110 Gm18782 GM20388 Gm20547 Gm5617 Gm7008 Gns Golga4 Gpr107 Gpr108 Gtf2h3 H1f1 H1f3 H1f4 H2-DMa H2ac18 H2ac19 H2ac25 H2ac6 H2af-ps2 H2bc11 H2bc18 H2bc21 H2bc3 H2bc6
H2bc8 H3c13 H3c14 H3c15 H3c4 H4c11 H4c14 H4c16 H4c18 H4c3 H4c9 H6pd Heg1 Higd2a Hlcs Hs1bp3 Hsdl1 Hyi Icam1 Icmt Impact Irs4 Jag2 Kank3 Katnip
Kcnc3 Klhl7 Lamp1 Lman2 Lmln Lrp11 Lrrc51 Lrsam1 Lyrm9 Man1b1 Marchf2 Meak7 Mfsd11 Mgat4b Miga1 Mknk2 Mst1 Mt1 Mt2 Mttp Mycn Ndufa7 Nectin2 Nefm Nek8
Nek9 Ngfr Nhlrc3 Nomo1 Nudt14 Nudt18 Nupr2 Pbld2 Pcdhgb8 Pcyox1 Pdpn Pef1 Pex39 Pex7 Pgam2 Phyhip Pigt Pip4k2c Plat Plbd2 Plekhg6 Plxnb2 Pmel Pnma2 Pomgnt2
Ppm1f Ppp1r3f Ptk7 Ptprj Pxn Rad23a Rcn1 Rnf166 Rnf167 Rnft2 Rpl5 Rsph3b S100a1 S100a3 Sds Sbsn Scamp2 Scap Serinc5 Sgsm2 Slc23a3 Slc25a30 Slc35b2 Slc35e3 Slc5a5
Slc68a2 Slc8a2 Socs3 Spef1 Spg7 Spib Star Stmn4 Stoml1 Surf1 Tango2 Tbc1d22a Tbc1d24 Tcam1 Tecpr1 Tgfbr2 Tgfbr3 Tgoln1 Thoc6 Timm29 Tmem106c Tmem116 Tmem127 Tmem184b Tmem260
Tor1b Tprkb Trak1 Trappc6a Trim11 Trim17 Tsacc Ttc13 Ttyh2 Tusc2 Txnip Ubxn11 Usp20 Vcf2 Vgf Vmp1 Vps11 Vps8 Wnk4 Xpc Yipf3 Zfand1 Zfp219 Zfp704 Zpbp

Down-regulated or lower (250):
Mecom, Fhod1, Myadm, Hnrnpab, Maml2, Slc25a43, Rrp8, Dglucy, Spata13, Abca9, Tmem106a, Eef2k, Col6a2, Fus, Maz, Rcbtb2, Hspb6, Cdh10, Ywhah, Stmn1, Traf5, Tmem63a, Ate1, Zfp57, Fabp4,
Hip1, Dgcr8, Npy1r, Tmem126a, Crispld1, Rpl10a-ps1, Klhl25, Asb2, Swap70, Kcnk2, Slc38a2, Tmem198b, Pik3c2b, Gpr176, Tll1, Slc25a5, Syne1, Ptgr1, Siral2, Rnpep, Eed, Edil3, Nkd2, Plk1, Tead2,
Pdlim3, Prepl, Rasgrp3, Tmem47, Bora, Dcakd, Tmem109, Pparg, Dock11, Actr3, Runx3, Moxd1, Adnp, Foxc2, Ddias, Col12a1, Zfp979, Ccnb1, Susd5, Srsf3, Ebf1, Tubb6, Deaf1, Tcf3, Bcor,
Enah, Ctnnd2, Zfp110, Clasp1, Zfp710, Depdc1a, Masp1, Prr14, Hirip3, Msrb1, Tlcd3a, Tln2, Ube2c, Schip1, Sack1d, Bok, Abracl, Usp13, Rbmx, Sorbs1, Numa1, Paqr8, Ppp1r14a, Slc43a1, Gusb,
Kazald1, Kcnmb1, Selenoh, Lhx9, Enpp2, Tent5b, Sgcd, Xk, Glra1, Galnt18, Baz1a, Lbr, Ldb3, Rexo2, Marcksl1, Tmem119, Aurka, Mmp17, Capn6, Grk6, Mical1, Wdr62, Specc1, Synj2, Cenpl,
Bak1, Cav2, Klhl23, 2200002D01Rik, Ano1, Cnp, C1qtnf3, Cyp7b1, Fam53c, Acsl5, Stat6, Ccl9, Meox1, Cth, Dysf, Tgfb1i1, Rnf128, Mef2c, Patj, Ube2s, Cfap20dc, Tmem238, Gtf3c6, Sgms1, Gli2,
Homer3, Dlg2, Hmgb1, Cavin3, Mycl, Glipr1, Cd109, Phlpp1, Enpp1, Pakap, Adam12, Fbxo17, Smoc2, Cacna1c, Siglecg, Zfp532, Rpl22l1, Smarcd3, Emp2, Emp3, Unc5c, Myct1, Col6a1, Anln, Calhm2,
Trac, Clec14a, Arrb1, Vtcn1, Fblim1, Zfp275, Ptp4a3, Gm8113, Ccdc8, Gsdmd, Kifc5b, Polr2a, Svil, Vasp, Asb16, Cep76, Morc4, Slc27a3, Crybg3, Zfp503, Htr1b, Ptges3l, Npnt, Irag1, Tnik,
Myo1e, Plac9, Nuak1, Kdelr1, Tacc2, Obsl1, Hacd1, Myocd, Cdh3, Macroh2a2, Syde1, Trim28, Mpzl2, Hck, Tstd3, Dpysl3, Shank2, Plpp1, Cracd, Pacs1, Blm, Tbc1d8b, B3gnt5, Cd1d1, Ccdc9b,
Mapk14, Mcam, Slc8a1, Cd80, Dapp1, Faxc, Col18a1, Gabpb1, Tmem144, Krt20, Iqgap1, Fyb2, Dpep1, Cmklr2, Idh2, Fabp7, Tnni3k, Auts2, Herc6, Klf8, Sfpq, Arpc5, Ptpn12, Khdrbs3, Plp2

Gene set: Wide Transcript Brd4 Deleted GSE147131 1
Study: GSE147131
